Organism: Homo sapiens
Source: Enrichr library LINCS L1000 Chem Pert
Set type: genes differentially expressed after treatment with a drug or compound
Resource: https://clue.io/

Up-regulated or higher (41):
- ASXL2 (ASXL transcriptional regulator 2)
- APOE (apolipoprotein E)
- SZRD1 (SUZ RNA binding domain containing 1)
- GAS2 (growth arrest specific 2)
- CCL18 (C-C motif chemokine ligand 18)
- HLF (HLF transcription factor, PAR bZIP family member)
- PPIL2 (peptidylprolyl isomerase like 2)
- BATF (basic leucine zipper ATF-like transcription factor)
- ATRAID (all-trans retinoic acid induced differentiation factor)
- GRAMD1B (GRAM domain containing 1B)
- PLEKHH3 (pleckstrin homology, MyTH4 and FERM domain containing H3)
- CDC40 (cell division cycle 40)
- DNASE1L1 (deoxyribonuclease 1 like 1)
- TCERG1 (transcription elongation regulator 1)
- CROCC (ciliary rootlet coiled-coil, rootletin)
- UBE2J1 (ubiquitin conjugating enzyme E2 J1)
- SORBS3 (sorbin and SH3 domain containing 3)
- HTR5A (5-hydroxytryptamine receptor 5A)
- VAV3 (vav guanine nucleotide exchange factor 3)
- HEBP1 (heme binding protein 1)
- ATG9A (autophagy related 9A)
- CYP51A1 (cytochrome P450 family 51 subfamily A member 1)
- AHR (aryl hydrocarbon receptor)
- EBAG9 (estrogen receptor binding site associated antigen 9)
- SH3BP5 (SH3 domain binding protein 5)
- ASIC2 (acid sensing ion channel subunit 2)
- TSPAN3 (tetraspanin 3)
- ASMTL (acetylserotonin O-methyltransferase like)
- MNAT1 (MNAT1 component of CDK activating kinase)
- NALF2 (NALCN channel auxiliary factor 2)
- BBIP1 (BBSome interacting protein 1)
- BLVRB (biliverdin reductase B)
- DNAI2 (dynein axonemal intermediate chain 2)
- P4HTM (prolyl 4-hydroxylase, transmembrane)
- AHNAK (AHNAK nucleoprotein)
- MVB12B (multivesicular body subunit 12B)
- CENPS (centromere protein S)
- ADH5 (alcohol dehydrogenase 5 (class III), chi polypeptide)
- CREB1 (cAMP responsive element binding protein 1)
- ASRGL1 (asparaginase and isoaspartyl peptidase 1)
- DKK3 (dickkopf Wnt signaling pathway inhibitor 3)

Down-regulated or lower (10):
TP53BP1, PHC1, CCNC, IGF2R, NOS3, CCR1, CHML, AURKA, BMAL1, FMO2

Gene set: CPC013 HT29 6H-BRD-K62970326-10.0
